CPC002 PC3 6H-bay 11-7821-10.0
Homo sapiens, Enrichr library LINCS L1000 Chem Pert

Set type: genes differentially expressed after treatment with a drug or compound
Resource: https://clue.io/

Up-regulated or higher (22):
- ADCYAP1 (adenylate cyclase activating polypeptide 1)
- ALDOB (aldolase, fructose-bisphosphate B)
- ASRGL1 (asparaginase and isoaspartyl peptidase 1)
- C2orf68 (chromosome 2 open reading frame 68)
- C5 (complement C5)
- CBLL1 (Cbl proto-oncogene like 1)
- CCL11 (C-C motif chemokine ligand 11)
- CCND3 (cyclin D3)
- CFH (complement factor H)
- CLEC11A (C-type lectin domain containing 11A)
- CNTN1 (contactin 1)
- DTL (denticleless E3 ubiquitin protein ligase adapter)
- HEBP1 (heme binding protein 1)
- HLF (HLF transcription factor, PAR bZIP family member)
- HLTF (helicase like transcription factor)
- IGHM (immunoglobulin heavy constant mu)
- KLHL21 (kelch like family member 21)
- POLD4 (DNA polymerase delta 4, accessory subunit)
- PTK2B (protein tyrosine kinase 2 beta)
- SMC1A (structural maintenance of chromosomes 1A)
- SYNGR3 (synaptogyrin 3)
- WASHC3 (WASH complex subunit 3)

Down-regulated or lower (13):
- ATP2B1 (ATPase plasma membrane Ca2+ transporting 1)
- CCNC (cyclin C)
- CEP57 (centrosomal protein 57)
- CHML (CHM like Rab escort protein)
- ERG28 (ergosterol biosynthesis 28 homolog)
- GINS2 (GINS complex subunit 2)
- HNRNPH3 (heterogeneous nuclear ribonucleoprotein H3)
- KIF22 (kinesin family member 22)
- KRIT1 (KRIT1 ankyrin repeat containing)
- NPAS1 (neuronal PAS domain protein 1)
- PDE4DIP (phosphodiesterase 4D interacting protein)
- PMS2P3 (PMS1 homolog 2, mismatch repair system component pseudogene 3)
- SEC63 (SEC63 protein translocation regulator)
